# Sorbic-Acid

Organism: Homo sapiens
Source: Enrichr library LINCS L1000 Chem Pert Consensus Sigs
Set type: genes differentially expressed after treatment with a drug or compound
Resource: https://maayanlab.cloud/sigcom-lincs/#/Download

Up-regulated or higher (246):
RPL10, ETS2, FGA, GAB2, TFB2M, DSG3, CD8A, FGF13, IL13RA2, A2M, HMGCS1, LSP1, ATP10D, PRR5, LAP3, TACSTD2, GSTP1, GPM6B, NEFM, UFC1, CXCL11, FGL2, KCNK3, GDE1, RNASE1,
KRT6A, GDPD5, TARP, GRIA2, NEFH, CALCA, KIF5B, DCN, GLUL, TMPRSS11E, PPP4R3A, SFTPD, IDO1, FUT8, CXCL13, MS4A4A, DLD, CCR5, LUM, CEACAM6, LYPD3, USP7, AP1S2, TENT4A, EGFL6,
P4HTM, GZMH, ZNF146, DDX3X, THY1, APBB2, ALDH3A2, CCND2, CCR2, SERPINH1, KRT16, VPREB3, CD52, REEP1, CTSK, SPINK5, UCHL1, LAPTM5, AP5M1, FCGRT, NFATC4, PTPRZ1, DKK2, LPL, KRT5,
RARRES2, CPB1, TPM4, PEG10, MB, CLEC7A, FASN, CLIC2, CX3CR1, XYLT1, TMEM259, PEA15, PGGHG, MAEA, VAMP1, SSBP2, MEOX2, CYP4B1, CHN1, TAGLN2, HLA-DQA1, PLAGL1, CCDC86, ADORA2B, APOBEC3A,
SELENOP, RND3, ATP6V1D, MAGEA3, CRK, TRIB3, JCHAIN, MAPK6, PITX1, ACTB, PLSCR3, PPL, ASNS, NID1, TRAF5, SOX11, SERPINF1, PDGFD, TGM3, GZMK, TRIP6, LST1, PDHX, UQCRFS1, GJA1,
EPHA3, IL2RB, MSL1, ARL4A, PPOX, SELENBP1, RASA1, SRP72, FGB, XCL1, CRCT1, S100A2, PCOLCE, IL32, EHF, FMO2, CEACAM5, KLRD1, PTN, NR0B1, PTP4A3, SPRR1B, DLG5, CXCL9, MAPK13,
NES, GBP1, GALNT7, MEX3D, FCGR2A, RBM3, LGR5, BNIP3, CRABP2, ITGAM, NGFR, CSNK1A1, NDUFS2, FGG, SRD5A1, CAMK1, FABP7, SIRT3, AIM2, TPST2, SPON1, MAMLD1, KRT7, ERBB3, KDR,
CLNS1A, GUCY1A1, VSNL1, CD163, TBX2, KRT6B, CD300A, CDC37, GUCY1B1, IGFBP2, ANGPT1, KIAA0232, PRF1, CXCL10, SRP9, GIMAP6, HOPX, E2F2, MFAP4, ITGAE, C1QB, SPON2, KRT14, CCR1, PFDN4,
ADH5, HPGD, MEST, GZMB, SFTPC, TCF12, NAA15, CNN3, CCL4, TAX1BP3, C1QA, TGM2, BCHE, HLA-DQB1, PPP2R5E, EIF3M, OXA1L, CD86, AKT1, EIF5, BACE2, ANKRD10, ACP5, CP, FBLN5,
AZGP1, WASL, PRMT1, LAT2, PON3, WASHC4, TSPAN13, TCF4, INPP4B, GZMA, HSD17B11, OBSL1, LY96, NIPBL, HSPB6, UBE2M, GSTA4, CDC42EP1, SPRR1A, GTF2I, TMEM45A

Down-regulated or lower (248):
FCGBP, HMGA1, SORBS1, SORL1, FUT9, TMX4, SULT1C2, ANXA10, CDC20, RBKS, RNASET2, PDGFC, AXL, ITM2C, PTCH1, SFRP1, BMP6, CLC, PBLD, GREB1, F2RL1, LY75, MYH11, OPHN1, CYBA,
DIAPH1, SLC39A8, GMDS, LOXL2, GCA, CCN1, GRAMD2B, PKP4, AMIGO2, CXCL8, LIPG, ARHGAP29, PIPOX, GSTM3, AKR1C3, THBS2, ACAA1, DIPK1A, NR3C1, CCL20, BPHL, APBA2, CXCL3, SLC27A2, GALNT12,
ETNPPL, PRRG1, UPK1B, HNRNPL, L1CAM, MT1HL1, IQCK, ELANE, EZR, NTRK2, ADD3, EAPP, SMS, POLG2, IPO13, OSBPL11, TNFRSF11B, CYTL1, NT5E, THBS4, HLA-DMA, CLU, MT1X, ADCY1, TNC,
GNAL, SDC4, AZU1, SAT1, IL1R1, IL6, LAMP5, KDM3A, SGK1, PRG2, PPP1R3C, ANKRD6, CHST15, PASK, KDM5D, AKR1C1, MT1G, VAT1, BRCA1, NPIPA1, SALL1, NQO2, PPARG, IKBKE, ZBTB10,
HSD17B2, TAPBP, LCN2, TGIF1, DNMBP, MAOA, IFI6, S100P, FAM169A, SERPINE2, CRLF1, MT1E, CST1, FN1, MAOB, MT2A, GPX7, NOSIP, GPATCH8, ZNF217, JAG1, UBQLN2, DHRS2, RAB29, BHMT,
ZBTB18, HIVEP2, TOB1, PCTP, SERPINA1, RNASE3, ADGRG6, DHRS3, PDZK1, LPXN, VPS35, BHLHE41, CCNH, SRGN, SLC16A4, RPIA, IGF2BP3, SP100, SCD5, BCAR3, MT1H, RGS10, HBB, GRAMD1C, TSPAN7,
BAMBI, GPRASP1, ACKR3, CDKN1B, ANXA1, GPER1, CXCL2, ASRGL1, DKK1, STT3A, TFPI, ACTG2, RPS4Y1, SRPX, TSPAN1, CRIP1, RIPK2, CADM1, CD44, NUP93, MS4A3, SLC4A4, AKAP12, S100A10, AHR,
MYOF, ID3, PHYH, S100A11, LRP4, CXCL14, CLDN10, IKZF1, TGFA, LYZ, CXCL5, CTSH, HELLS, SPOCK1, C1QTNF3, MAP4K4, NUP210, HOMER1, ABCC3, SLC39A14, DDX42, DEFB1, KCNJ15, SPAG5, NOLC1,
NME1, KYNU, IRS1, PRPF4, SLCO3A1, MPO, DNAJB4, ITM2A, SAMD4A, AK4, FOSB, ADM, PLPBP, ERAP2, DLX2, ISG15, KCNJ16, LTBP3, TIAM1, IFRD2, MX1, GRHPR, COBLL1, PFKP, SOBP,
F5, HERC5, VNN1, MSLN, AKR1C2, PCNA, PTPN3, PLPP1, DPYSL3, HSPA1A, TNFAIP8, ADAM28, CNDP2, AOC1, NNMT, ERLIN2, DDAH1, FABP1, IFIT1, VAMP8, PRKACB, GADD45B, MT1F
